theophylline-2986
Homo sapiens, Harmonizome dataset CMAP Signatures of Differentially Expressed Genes for Small Molecules

Set type: small molecule perturbation
Association: gene-small molecule associations by differential expression of gene following small molecule perturbation
Measurement: gene expression by microarray

Increased expression (95):
- HRH3 (histamine receptor H3)
- STRN3 (striatin 3)
- TNFRSF9 (TNF receptor superfamily member 9)
- CEACAM7 (CEA cell adhesion molecule 7)
- RPL10L (ribosomal protein L10 like)
- ZBTB17 (zinc finger and BTB domain containing 17)
- EGLN3 (egl-9 family hypoxia inducible factor 3)
- DNASE1L3 (deoxyribonuclease 1L3)
- DOC2A (double C2 domain alpha)
- FXYD3 (FXYD domain containing ion transport regulator 3)
- IL4 (interleukin 4)
- CCN6 (cellular communication network factor 6)
- MAST2 (microtubule associated serine/threonine kinase 2)
- RASSF8 (Ras association domain family member 8)
- ACOXL (acyl-CoA oxidase like)
- RHEB (Ras homolog, mTORC1 binding)
- RGS12 (regulator of G protein signaling 12)
- GNG7 (G protein subunit gamma 7)
- EXOG (exo/endonuclease G)
- KYNU (kynureninase)
- FHL1 (four and a half LIM domains 1)
- RBBP9 (RB binding protein 9, serine hydrolase)
- ESR2 (estrogen receptor 2)
- ST3GAL4 (ST3 beta-galactoside alpha-2,3-sialyltransferase 4)
- MAGI2 (membrane associated guanylate kinase, WW and PDZ domain containing 2)
- CCL19 (C-C motif chemokine ligand 19)
- CDHR5 (cadherin related family member 5)
- KRT23 (keratin 23)
- VAMP5 (vesicle associated membrane protein 5)
- DOCK6 (dedicator of cytokinesis 6)
- SPDEF (SAM pointed domain containing ETS transcription factor)
- GTF2A1 (general transcription factor IIA subunit 1)
- VAX2 (ventral anterior homeobox 2)
- STS (steroid sulfatase)
- TAPT1 (transmembrane anterior posterior transformation 1)
- TTC4 (tetratricopeptide repeat domain 4)
- RHO (rhodopsin)
- VCX2 (variable charge X-linked 2)
- MAML3 (mastermind like transcriptional coactivator 3)
- BRF1 (BRF1 general transcription factor IIIB subunit)
- PDE11A (phosphodiesterase 11A)
- FLRT3 (fibronectin leucine rich transmembrane protein 3)
- HAB1
- PTTG2 (pituitary tumor-transforming 2)
- MYLK (myosin light chain kinase)
- TMPRSS2 (transmembrane serine protease 2)
- INF2 (inverted formin 2)
- ZNF235 (zinc finger protein 235)
- PIGO (phosphatidylinositol glycan anchor biosynthesis class O)
- SPACA9 (sperm acrosome associated 9)
- OBSCN (obscurin, cytoskeletal calmodulin and titin-interacting RhoGEF)
- ODAD2 (outer dynein arm docking complex subunit 2)
- PCDH11Y (protocadherin 11 Y-linked)
- IFIT3 (interferon induced protein with tetratricopeptide repeats 3)
- TRPS1 (transcriptional repressor GATA binding 1)
- RALGAPA1 (Ral GTPase activating protein catalytic subunit alpha 1)
- DDAH2 (DDAH family member 2, ADMA-independent)
- VAMP2 (vesicle associated membrane protein 2)
- RAB11B (RAB11B, member RAS oncogene family)
- CACTIN (cactin, spliceosome C complex subunit)
- PMS2P3 (PMS1 homolog 2, mismatch repair system component pseudogene 3)
- FARP1 (FERM, ARH/RhoGEF and pleckstrin domain protein 1)
- ST8SIA4 (ST8 alpha-N-acetyl-neuraminide alpha-2,8-sialyltransferase 4)
- CHMP6 (charged multivesicular body protein 6)
- HUS1 (HUS1 checkpoint clamp component)
- EXO5 (exonuclease 5)
- STRN (striatin)
- SSPN (sarcospan)
- IL6R (interleukin 6 receptor)
- LOC257152
- FDPS (farnesyl diphosphate synthase)
- WIPI2 (WD repeat domain, phosphoinositide interacting 2)
- UTP18 (UTP18 small subunit processome component)
- ZBTB20 (zinc finger and BTB domain containing 20)
- ARL2BP (ARF like GTPase 2 binding protein)
- FOXO1 (forkhead box O1)
- AMFR (autocrine motility factor receptor)
- SYNM (synemin)
- BTD (biotinidase)
- ATG10 (autophagy related 10)
- SMC1A (structural maintenance of chromosomes 1A)
- PRAMEF11 (PRAME family member 11)
- TEAD3 (TEA domain transcription factor 3)
- KANSL1L (KAT8 regulatory NSL complex subunit 1 like)
- GRM8 (glutamate metabotropic receptor 8)
- DCHS2 (dachsous cadherin-related 2)
- EHD2 (EH domain containing 2)
- DAPK2 (death associated protein kinase 2)
- EGR4 (early growth response 4)
- CNOT2 (CCR4-NOT transcription complex subunit 2)
- NRP1 (neuropilin 1)
- KRT83 (keratin 83)
- CD22 (CD22 molecule)
- TIMELESS (timeless circadian regulator)
- ENOX2 (ecto-NOX disulfide-thiol exchanger 2)

Decreased expression (99):
- AP1G2 (adaptor related protein complex 1 subunit gamma 2)
- CEP72 (centrosomal protein 72)
- TNNT1 (troponin T1, slow skeletal type)
- ACADSB (acyl-CoA dehydrogenase short/branched chain)
- PLA2G3 (phospholipase A2 group III)
- IFIT2 (interferon induced protein with tetratricopeptide repeats 2)
- PYGB (glycogen phosphorylase B)
- PDE6C (phosphodiesterase 6C)
- CDKL1 (cyclin dependent kinase like 1)
- IL2 (interleukin 2)
- EBF2 (EBF transcription factor 2)
- RAC3 (Rac family small GTPase 3)
- MAGOH2P (mago homolog 2, pseudogene)
- SNAI1 (snail family transcriptional repressor 1)
- MICOS10P1 (MICOS10 pseudogene 1)
- PRDM12 (PR/SET domain 12)
- TUFT1 (tuftelin 1)
- GABRR2 (gamma-aminobutyric acid type A receptor subunit rho2)
- LENEP (lens epithelial protein)
- GABRP (gamma-aminobutyric acid type A receptor subunit pi)
- FURIN (furin, paired basic amino acid cleaving enzyme)
- FGF23 (fibroblast growth factor 23)
- NT5DC3 (5'-nucleotidase domain containing 3)
- COQ6 (coenzyme Q6, monooxygenase)
- CHST4 (carbohydrate sulfotransferase 4)
- P2RX5 (purinergic receptor P2X 5)
- PFN2 (profilin 2)
- STATH (statherin)
- VNN2 (vanin 2)
- TCTA (T cell leukemia translocation altered)
- GBP2 (guanylate binding protein 2)
- H1-3 (H1.3 linker histone, cluster member)
- PLA2G1B (phospholipase A2 group IB)
- GJA1 (gap junction protein alpha 1)
- MYH4 (myosin heavy chain 4)
- NMUR1 (neuromedin U receptor 1)
- IBSP (integrin binding sialoprotein)
- ZNF675 (zinc finger protein 675)
- CFAP45 (cilia and flagella associated protein 45)
- FBXL7 (F-box and leucine rich repeat protein 7)
- STAG3L4 (STAG3 cohesin complex component like 4 (pseudogene))
- KIF17 (kinesin family member 17)
- PLEKHS1 (pleckstrin homology domain containing S1)
- VPS33A (VPS33A core subunit of CORVET and HOPS complexes)
- GNG4 (G protein subunit gamma 4)
- S1PR4 (sphingosine-1-phosphate receptor 4)
- PLA2G7 (phospholipase A2 group VII)
- TRPV1 (transient receptor potential cation channel subfamily V member 1)
- SCN5A (sodium voltage-gated channel alpha subunit 5)
- IL12B (interleukin 12B)
- ZNF415 (zinc finger protein 415)
- YPEL1 (yippee like 1)
- ZNF354A (zinc finger protein 354A)
- MINDY1 (MINDY lysine 48 deubiquitinase 1)
- LTA (lymphotoxin alpha)
- CCL4 (C-C motif chemokine ligand 4)
- CRELD1 (CRELD disulfide isomerase 1)
- STX1A (syntaxin 1A)
- IFNAR1 (interferon alpha and beta receptor subunit 1)
- LRRC20 (leucine rich repeat containing 20)
- GABRA2 (gamma-aminobutyric acid type A receptor subunit alpha2)
- HSPB6 (heat shock protein family B (small) member 6)
- MAP1S (microtubule associated protein 1S)
- C5AR1 (complement C5a receptor 1)
- SV2A (synaptic vesicle glycoprotein 2A)
- DDX54 (DEAD-box helicase 54)
- PCBP4 (poly(rC) binding protein 4)
- PDE7B (phosphodiesterase 7B)
- NINJ2 (ninjurin 2)
- TMEM209 (transmembrane protein 209)
- CDKL3 (cyclin dependent kinase like 3)
- LEFTY2 (left-right determination factor 2)
- PDGFRL (platelet derived growth factor receptor like)
- LINC00260 (long independently transcribed non-coding RNA 260)
- SFRP5 (secreted frizzled related protein 5)
- GNRH1 (gonadotropin releasing hormone 1)
- SLC68A1 (solute carrier family 68 member 1)
- CTSV (cathepsin V)
- IFT22 (intraflagellar transport 22)
- SLC16A2 (solute carrier family 16 member 2)
- ZNF215 (zinc finger protein 215)
- SPATA2L (spermatogenesis associated 2 like)
- ADGRD2 (adhesion G protein-coupled receptor D2)
- VPREB1 (V-set pre-B cell surrogate light chain 1)
- MBNL3 (muscleblind like splicing regulator 3)
- KDM8 (lysine demethylase 8 (putative))
- SIT1 (signaling threshold regulating transmembrane adaptor 1)
- RAB3A (RAB3A, member RAS oncogene family)
- ACTR8 (actin related protein 8)
- ABL2 (ABL proto-oncogene 2, non-receptor tyrosine kinase)
- CYP4F8 (cytochrome P450 family 4 subfamily F member 8)
- SCRT1 (scratch family transcriptional repressor 1)
- PGP (phosphoglycolate phosphatase)
- ARL15 (ARF like GTPase 15)
- SLC10A3 (solute carrier family 10 member 3)
- HOXC10 (homeobox C10)
- SYNDIG1 (synapse differentiation inducing 1)
- CCDC85C (coiled-coil domain containing 85C)
- ETV4 (ETS variant transcription factor 4)
